Organism: Homo sapiens
Source: Enrichr library LINCS L1000 Chem Pert
Set type: genes differentially expressed after treatment with a drug or compound
Resource: https://clue.io/

Up-regulated or higher (91):
AAK1, ABHD2, ABI2, ACP1, ADA, ADAP1, ADRA1A, ADRA2A, ADRA2B, AGRN, AKAP13, ALDOB, ANP32A, APOBEC3A, APOBEC3B, APOBR, ARFIP1, ARID5B, ATG9A, ATP2B1, ATP6V0A1, AURKA, BCL6, BTBD2, BTF3P11,
BUB1, C11orf71, CBLL1, CCDC144A, CCDC59, CCNB2, CCT8, CDC14A, CHCHD7, CNPY3, COL4A3, CREB3L1, CTAGE11P, CXCR6, CYP1A2, CYP2E1, CYTH1, DCAF6, DGAT1, DHRS12, DKFZP434A062, DNAJC6, DNTTIP2, EAPP, EI24,
ELOC, EPM2A, ERG28, FBXL6, FLNA, FLT1, FOSL1, GCLC, GNL3L, HFE, IFT81, IL16, INVS, KCNK15, KDM4C, LAP3, LGI1, MAST2, NALF2, NFIL3, NOL3, NPHP4, NPRL3, PLS1, PRCP,
PRDX1, PTGDR, RAD50, RASGRF1, RETREG2, RNF34, S100A13, SLC35A3, SORBS3, STX1A, TERF2IP, TIPARP, TRIM13, TSPAN6, URI1, ZNF10

Down-regulated or lower (108):
ZNHIT6, CENPS, CD7, IPO9, XBP1, NR3C2, BRD4, PKLR, GRM1, SSTR3, VARS1, CACNA1I, PLXNA1, AGPAT4, GPX7, TSKU, TMCO1, DTX2, ARHGAP35, SLC37A4, TCF20, TGFBR2, GYG2, GABRG2, TANC2,
CROCC, CARMIL1, EDA2R, RPL18, ZNF443, SH3BP5, RNASEH2A, LDB3, GTF2E2, CDKN2D, FAM149B1, TSEN2, H2BC8, ETS1, BID, ERBIN, SNAPC3, NPR2, OPLAH, BTD, MTCL1, RREB1, TRIB3, CMAS, PROS1,
SATB1, GJA5, FAM234B, AKT1, B3GALT1, CREB1, IL6ST, AGXT, RFC2, E2F4, SLC22A1, IGFALS, ZNHIT2, ZNF79, BEX4, RIMS2, SLC3A2, HBB, C6orf62, CALY, TALDO1, ASGR1, SIKE1, CILP, NR3C1,
MIS18A, RAI14, ABCA6, FZD10, EPAS1, CYBB, MAP2K4, HLA-DPA1, DDX47, SPINK2, SNHG20, NMT1, PTPN21, NPEPL1, CDH19, SLC29A1, HAX1, NQO2, PLSCR2, DPF2, ZNF783, RPA1, RFPL2, SRPK3, SLC30A10,
AGGF1, ANK2, DNAL4, VCAN, GPRASP3, EPB41L1, ARHGAP28, IL27RA

Set: CPC018 A549 24H-flurandrenolide-10.0
